CPC006 HA1E 6H-BRD-K92980438-160.0
Homo sapiens, Enrichr library LINCS L1000 Chem Pert

Set type: genes differentially expressed after treatment with a drug or compound
Resource: https://clue.io/

Up-regulated or higher (35):
- ABCA1 (ATP binding cassette subfamily A member 1)
- ALDOB (aldolase, fructose-bisphosphate B)
- AOX1 (aldehyde oxidase 1)
- AP2S1 (adaptor related protein complex 2 subunit sigma 1)
- ARHGAP33 (Rho GTPase activating protein 33)
- ATP6V0C (ATPase H+ transporting V0 subunit c)
- B3GALT1 (beta-1,3-galactosyltransferase 1)
- CASKIN2 (CASK interacting protein 2)
- CCKAR (cholecystokinin A receptor)
- CCR9 (C-C motif chemokine receptor 9)
- CEP97 (centrosomal protein 97)
- CLN3 (CLN3 lysosomal/endosomal transmembrane protein, battenin)
- CMAS (cytidine monophosphate N-acetylneuraminic acid synthetase)
- CRBN (cereblon)
- CREB1 (cAMP responsive element binding protein 1)
- CRY2 (cryptochrome circadian regulator 2)
- DTL (denticleless E3 ubiquitin protein ligase adapter)
- EIF5A (eukaryotic translation initiation factor 5A)
- EP300 (EP300 lysine acetyltransferase)
- GAPDH (glyceraldehyde-3-phosphate dehydrogenase)
- HBB (hemoglobin subunit beta)
- IDUA (alpha-L-iduronidase)
- LAMB4 (laminin subunit beta 4)
- LSM14A (LSM14A mRNA processing body assembly factor)
- NPHS1 (NPHS1 adhesion molecule, nephrin)
- NPRL3 (NPR3 like, GATOR1 complex subunit)
- NR3C1 (nuclear receptor subfamily 3 group C member 1)
- OPRM1 (opioid receptor mu 1)
- PNMA2 (PNMA family member 2)
- POLD4 (DNA polymerase delta 4, accessory subunit)
- PTK2B (protein tyrosine kinase 2 beta)
- SLC26A1 (solute carrier family 26 member 1)
- SMC1A (structural maintenance of chromosomes 1A)
- SYNGR3 (synaptogyrin 3)
- TMT1A (thiol methyltransferase 1A)

Down-regulated or lower (7):
- LILRB3 (leukocyte immunoglobulin like receptor B3)
- ANK2 (ankyrin 2)
- CCL18 (C-C motif chemokine ligand 18)
- IL22RA1 (interleukin 22 receptor subunit alpha 1)
- UBE3C (ubiquitin protein ligase E3C)
- CALCRL (calcitonin receptor like receptor)
- LDAH (lipid droplet associated hydrolase)
